Gene set: TRIM24_knockout_300_GSE19675
Species: Homo sapiens
Database: Harmonizome dataset GEO Signatures of Differentially Expressed Genes for Kinase Perturbations
Study: GSE19675
Link: http://www.ncbi.nlm.nih.gov/geo/query/acc.cgi?acc=GSE19675
Set type: kinase perturbation
Association: gene-kinase associations by differential expression of gene following perturbation of kinase
Measurement: gene expression by microarray

Increased expression (300):
CDC123, ABCB7, IK, HNRNPU, CYP2U1, ZNF565, ZMPSTE24, RPP40, CRLF3, PRPSAP1, CDPF1, MAGEH1, CCDC3, MED20, STX16, MBD1, PRELID1, ABCC4, CAMTA2, CYP4V2, SLC30A9, CFAP53, COA3, TCAIM, P2RX7,
GNL1, MSL2, XAF1, ATP1B3, GSTM4, PLCL2, EPHX1, IFI16, PPP1R21, COPZ1, ZFAND1, RFWD3, OLFM1, SERPING1, CBFB, C2, BABAM1, C11orf58, KBTBD2, LMTK2, CD151, HDAC1, SCARB2, KIAA1143, GTF2H2,
RPA1, NANS, ZNF275, UNC93B1, CDIPT, RAB24, GBP3, RGN, FBXO25, HPS4, AP3M1, LAPTM4A, RRAS2, TRAPPC2L, LARP4, TRMT10A, APEX2, AARS1, FUCA1, POMGNT1, CNDP2, MTPN, SLC61A1, TMCC3, FAM114A1,
DMAC1, MASP2, LSM4, TMEM9B, RFC2, PSME1, DGLUCY, DNPEP, BAX, SLC50A1, TGFBI, SAMTOR, ONECUT2, GOLGA7, CFL1, ACTR3, EXOSC10, VPS36, RCAN1, GPSM2, RPUSD3, ACSL4, ZFP62, PCBP1, EIF2B2,
UBA5, MCL1, SEC23B, ZNF467, VPS16, LDLRAP1, ANXA3, ZDHHC24, SRM, TCIRG1, PIM2, KAT2A, ACBD5, PRAMEF12, CCNG1, SNAPC2, NCOA3, ZNF266, TMEM268, SSR2, IFI35, PEF1, ZNF280D, PHKG2, DSE,
IGIP, DCUN1D1, ABHD11, EIF3B, DOCK1, SHISA5, TARS2, SLC17A9, UBE2V1, SDCBP, POLB, C5orf24, ENDOG, DPM2, PPP1R2, ZNHIT6, GTF2F1, CDK11A, HAPLN4, ELF4, DERL1, ORMDL2, SAR1A, UBE2L6, LRPAP1,
IRF7, NKAP, SNX10, ZC3H10, USP14, NELFB, SPINT2, ELAC2, USO1, NUDC, SPCS2, DPCD, LMO2, NHLRC3, TRMT1L, ATP6V1D, UBAP2, UBE3B, COMMD3, RBBP6, MARK2, TEKT5, SPARCL1, ERMP1, SPNS1,
RANBP1, FYRD1, DHX15, HDAC4, TFPI, IRF5, TMEM176A, PSME2, NPDC1, NEDD8, SSB, MBL2, SCAMP2, UGDH, BMP2, F13B, STAP2, GRAMD4, PARP3, PAPOLA, CPAP, ALG3, RAF1, AOAH, PRXL2A,
RASSF3, YARS1, OTUD4, ZNF143, GATD1, AMY2A, ARRB1, P2RY14, LGALS3BP, NRROS, EPS15, FOXA2, IRF6, APOF, KRTCAP2, MGAT2, MAD2L1BP, ACSM1, HARS1, RREB1, TRAPPC6B, TRIM11, ST7, GRINA, NUDT22,
LY6E, PNPO, PDGFA, STK4, EDEM1, MFN1, YTHDF2, PGAM5, HEXB, LRRC3, WARS1, BLMH, TMEM141, ZNF778, SLPI, MED19, TUSC2, VSIG4, METAP1, IKBKG, RPRD1A, CXCL16, STAT1, IGFALS, NUCKS1,
GM2A, SPATS2, INTS2, BORCS8, ILF2, POLR2J, TMEM179B, HPGD, ACTR2, SUGP1, DDX50, RNPEP, CSF1R, CDK10, NUDT8, SELENOK, NAA30, FLNA, TADA1, GTPBP4, WBP4, NKIRAS2, FAF2, PLXNB1, TEC,
DNAJC8, MYDGF, SLC39A3, SERP1, POLR2B, RARB, TSTD1, OAS1, SELENOS, RHOJ, EDC4, ARFGAP2, SPOP, RNASEH2A, BCAR1, HPS5, CHPF2, RRS1, TASOR, AP1AR, F12, ATP2B1, EIF5A, PSMA4, PINK1

Decreased expression (300):
AGPAT3, FCGRT, ANKRD28, OAT, HACD2, FZD1, FSAF1, GLUL, ZSWIM7, SLC22A1, NR1H2, TLK2, TBC1D12, EIF4A2, ARSA, TIPRL, DENND10, HSD17B8, USP22, CDC37L1, GSTO1, NCBP3, LHPP, PIGK, GCGR,
LYPLA2, CCNG2, ATP5F1C, LMBRD1, SMAP1, PERP, GNAO1, MTA1, DHX16, TPD52L1, JDP2, SRP9, METTL26, CDC42EP4, POU2F1, PDHX, EVA1A, FAM234A, TCEAL8, ETNK2, EHMT1, UBE2Q1, HPN, DUSP11, IRF2,
MIB2, KLHL17, TAPBP, DGKA, MANBA, WDR33, GTF2IRD1, PARD3, ZAP70, NCAPH2, ERN1, PIGS, COP1, ZBTB22, CXXC5, HUWE1, SLC9A6, VPS9D1, THOC3, MIMS2, UBE2D3, ACAD11, THAP11, GPT2, ASCC2,
ZNF276, WDR45, GNE, RBPMS2, HAUS4, PUS10, UTP14A, GPBP1L1, SELENOW, CHRAC1, PSMD3, ELOA, ZNF574, SLC68A1, CPNE1, MCUR1, CASZ1, EIF4H, PTP4A2, MAN1A1, MOBP, DUSP23, YIPF3, LBR, ITIH3,
DHRS11, IMPDH2, HMGCS2, SPPL3, PPP4R2, VAMP4, ALDH5A1, TEX30, B4GALNT1, CERS5, HSD11B1, SKAP2, SCGB3A1, HSF1, ISOC1, FUNDC1, MARCHF5, GGH, PRKCI, SLC35E3, SUPV3L1, PTDSS2, WBP1L, FANCA, SUCLG1,
SFXN1, RAPGEF5, EIF1AY, KCMF1, TDO2, TXNRD2, NLN, PXDC1, VPS37C, FBXL17, ALDH1L2, MRPL40, XPNPEP1, CTSH, CCAR2, CCT5, TTC21B, MRPL41, TMEM184B, YPEL5, SVBP, PGM2L1, TMEM135, KICS2, DDX59,
BRAP, FAF1, KLC2, SEC22C, PIAS2, FKBP2, XPOT, POLDIP2, TIMM21, PELO, ATP13A1, CUL1, BOD1, RHOT2, FBXO7, C1QBP, FMO5, USF3, FIZ1, AADAT, BCCIP, PEX6, EMC2, SIN3B, FXR2,
NUDT4, SKP1, TMPRSS6, MTX2, DYRK2, GOT1, SCYL3, SMAGP, SLC9D1, CLCN4, TP53INP2, BABAM2, HLA-A, DNASE2, GLB1, S100A1, RCL1, PMPCB, MACROD1, ANKS3, GLO1, KIAA0930, NT5DC3, SCO2, CLMB,
FAHD2B, C2CD2, TMEM192, OAF, ASB13, EBP, CD82, MN1, AADAC, ASB8, ATP5PO, APOO, IL24, ARHGAP23, ADIPOR1, PCCB, NOP53, GJC1, CPSF4, PFDN6, PDCD4, ABCC3, SLC38A4, PON3, TPT1,
NUBPL, L3MBTL2, CRBN, PLEKHA8, PPP1CA, PARP6, STARD8, PPA2, C2CD3, MGP, SHLD1, MCCC1, RRAGC, IDH1, PDE3B, ENTPD5, MINDY2, NDUFAF3, TSPAN31, PPM1L, USP10, VMP1, CBX7, MYF6, INKA1,
PQBP1, EIF4EBP1, CHKB, SYNGR2, SUDS3, DPYS, DAO, CLYBL, MGAT4B, SAA2-SAA4, RUNDC1, DOP1B, ACVR2A, RMC1, DDT, ISCA1, VPS54, UBXN8, MIIP, CACNB1, OGFOD3, CD1D, TM7SF2, TMBIM6, FOSL2,
AAMP, PLCE1, TNNI3, FBXW8, UBAC1, ZSWIM5, DRAP1, PEX3, NIPSNAP3A, DNHD1, B3GNT1, STOML2, DZANK1, ENY2, HSD17B4, TMEM126A, C11orf24, POLD1, PRODH2, HELZ, USF2, PHKA2, RPL27A, TCIM, MAPK1
